Organism: Homo sapiens
Source: Enrichr library SysMyo Muscle Gene Sets
Set type: genes differentially expressed in disease samples or models against controls
Resource: http://sys-myo.rhcloud.com/

Up-regulated or higher (8):
- ARRDC4 (arrestin domain containing 4)
- EIF1AY (eukaryotic translation initiation factor 1A Y-linked)
- IRX3 (iroquois homeobox 3)
- KDM5D (lysine demethylase 5D)
- PRPH2 (peripherin 2)
- RPS4Y1 (ribosomal protein S4 Y-linked 1)
- TTTY14 (testis expressed transcript, Y-linked 14)
- USP9Y (ubiquitin specific peptidase 9 Y-linked)

Set: MGS385 Human biceps 4h post acute exercise after 12wk resistance training male v female GSE24235
Study: GSE24235
